Organism: Homo sapiens
Source: Enrichr library Sciplex Drug Perturbation Signatures 2025
Set type: genes differentially expressed after treatment with a drug or compound
Resource: https://jaspar.elixir.no/

Up-regulated or higher (500):
AAK1, ABCB7, ABHD12, ABL1, ACACA, ACADVL, ACER3, ACTN1, ACTR2, ADAM10, ADAM17, ADAMTS14, ADGRB3, ADGRL1, AFDN, AFF4, AGAP1, AGK, AGO2, AGO3, AGPAT4, AK1, ALKBH5, ALPK3, AMBRA1,
ANGPTL4, ANKRD17, ANKRD28, AP3M1, AP4E1, APBA2, APOO, ARCN1, ARFGAP3, ARHGAP18, ARHGAP24, ARHGAP6, ARHGEF12, ARHGEF3, ARID2, ARID4A, ARL5A, ASH2L, ATAD3B, ATP2B4, ATP5F1C, ATP6V1C1, ATXN2, ATXN3, BICD1,
BICD2, BIRC6, BLTP3A, BMP2K, BRIP1, BRWD3, BUB1, CAMKK2, CAMKMT, CAPN7, CAVIN1, CBX1, CCDC138, CCNY, CDC42, CDC42BPA, CDC42BPB, CDK5RAP2, CDKAL1, CELF2, CENPE, CENPO, CFDP1, CHCHD2, CHD1L,
CHD9, CHST11, CLASP2, CLCN3, CLIP1, CLOCK, CMIP, CMTR1, CNKSR3, CNOT10, COG5, COLGALT1, COMMD1, COPG2, CORO1C, COX20, COX5B, COX6B1, CPPED1, CPSF4, CRBN, CREB1, CRTC3, CSNK1A1, CSNK2A2,
CSTPP1, CTBP2, CUL1, CUX1, DCAF6, DCAF7, DDX1, DENND4A, DENND5A, DGCR8, DGKD, DHX34, DLG5, DLK1, DMWD, EEA1, EEFSEC, EIF4ENIF1, EIF4G3, ELF2, ELL, ELP4, EP300, EPC1, ERI1,
ESRRB, ETNK1, EXOC4, EXOC6B, EYA3, FAF1, FAM13A, FAM13B, FAM222B, FANCA, FANCC, FANCL, FANCM, FBXL12, FBXO11, FBXW7, FGF13, FNDC3B, FOXK1, FOXO3, FOXRED1, FRS2, FRYL, FUBP1, FUS,
FYCO1, G2E3, GAB2, GABPB1, GALK2, GALNT10, GGNBP2, GINS1, GIT2, GNAQ, GNB1, GOLGA4, GOLPH3L, GPAT3, GPC5, GPC6, GRK5, H2AC6, HELZ, HIPK1, HIPK2, HMBOX1, HNRNPF, HPS5, HSD17B10,
IFT172, IGF2BP1, IGF2BP2, IGF2BP3, IL6ST, IMMP1L, INTS7, IREB2, ITPR1, JARID2, KAZN, KDM4B, KDM6A, KIAA0586, KIAA1958, KIDINS220, KIF13B, KIF14, KIF16B, KIF1B, KIF21A, KIF2C, KIF4A, KLHL20, KMT2C,
KMT2D, KNL1, KPNA1, KPNA6, KRI1, KSR1, LARP1B, LARP4B, LATS1, LEPROT, LIN9, LNPEP, LPIN2, LRBA, LYST, M6PR, MACF1, MACO1, MACROD1, MAML2, MAP4, MAP4K3, MAP7, MAPK8IP3, MARCHF7,
MAX, MBOAT2, MBTPS1, MCPH1, MED13, MED13L, MED15, MFHAS1, MICAL3, MICU1, MKI67, MRRF, MTDH, MTRFR, MYB, MYCBP2, MYH10, MYO16, MYO9B, NACA, NCAPG2, NCOA1, NCOA3, NCOR1, NDFIP1,
NEBL, NECTIN2, NEK1, NEMF, NFIA, NIPBL, NLK, NOL4L, NQO2, NSD3, NSUN6, NT5C3A, NUDT19, NUDT3, NUDT4, NUFIP2, NUP205, NUP54, NUP85, NUP98, NUSAP1, OGA, ORC5, OSBP, OSBPL3,
PACS1, PAXIP1, PCSK6, PDE8A, PEAK1, PEX14, PHACTR2, PHACTR4, PHF21A, PHGDH, PHTF2, PI4KA, PIAS1, PIK3CA, PIK3CB, PIP4P2, PITPNB, PKIB, PKN1, PKP4, PLD3, PLEKHA2, PLEKHA4, PLEKHA5, PLIN2,
PLSCR1, PNKD, POGZ, POLR1A, POM121, PPIL2, PPP1R12B, PPP2R5C, PPP3CA, PPP6R1, PPTC7, PRAME, PRKAR2A, PRKCA, PRP4K, PSIP1, PSMB7, PSMD1, PSMF1, PTPN1, PTPN12, PTPN4, PTPN7, PTPRJ, R3HDM2,
RAB2A, RAB3GAP1, RAB3GAP2, RAB8B, RAD51B, RALGAPA1, RAP1GAP, RARS1, RAVER1, RBFOX2, RBM6, RCOR1, RDX, RFX7, RHOBTB3, RICTOR, RNF111, RNF138, RNF24, ROBO2, RORA, RPL32, RPL37A, RPRD1A, RPS12,
RPS19, RPS23, RPS8, RPS9, RRM1, RSPRY1, RSRC1, RTCB, RTN4, RYBP, SAE1, SAMD4B, SCAF1, SCAPER, SCFD2, SCMH1, SEC24A, SEC63, SECISBP2L, SENP5, SET, SETD3, SETD5, SF3B3, SFSWAP,
SFXN1, SH3KBP1, SHCBP1, SHPRH, SHQ1, SIPA1L3, SLC11A2, SLC17A5, SLC23A1, SLC25A36, SLC25A42, SLC30A7, SLC35F2, SLC38A2, SLC39A11, SLF1, SMARCC2, SMG6, SMIM44, SMYD3, SNRK, SNX6, SORCS1, SOS1, SPAG9,
SPC25, SPG7, SPPL3, SRBD1, SRFBP1, SRGAP2, SRMS, SRPK1, SRPK2, SRSF7, SSH2, ST3GAL2, ST3GAL3, STAG2, STAT3, STIM2, STK38, STK40, STRBP, STRN, SWI5, SYMPK, TAF4B, TANC2, TANGO6,
TASOR2, TBC1D14, TBCK, TBL1XR1, TCF12, TCIRG1, TCP11L1, TEAD1, TET3, TEX15, TGFB1, THADA, THAP12, THOC1, TIMM17A, TM9SF3, TMED5, TMED8, TMEM131, TMEM39B, TMPO, TNFAIP8, TNFRSF10A, TNIK, TNRC18,
TNRC6B, TNRC6C, TOMM20, TP53BP1, TPD52L1, TPX2, TRIM25, TRIM33, TRRAP, TSLIG1, TTC3, TUBGCP4, U2SURP, UBAP1, UBE2D2, UBE2D3, UBE2E3, UBE2G1, UBE2H, UBE2N, UBE2O, UFD1, UHMK1, ULK4, UNK,
UQCC1, USP15, USP9X, VCP, VEZT, VPS26A, VPS8, WDR20, WDR62, WDSUB1, WNT5B, WT1, XPO1, XPO6, XRCC2, YTHDF2, ZBTB20, ZBTB35, ZC3H12C, ZMYM4, ZNF277, ZNF282, ZNF521, ZNF609, ZNF638

Down-regulated or lower (500):
ABCC5 ABHD18 ACAP2 ACBD3 ACBD6 ACSL3 ACSS2 AGPAT3 AGPAT5 AHCTF1 AHCYL2 AHDC1 ALDH1A2 ALG13 ANK3 ANKRD11 ANKRD27 ANO10 AP2B1 ARB2A ARFIP1 ARHGAP21 ARID4B ARL8B ASPH
ASXL2 ATF5 ATP11B ATXN2L AVL9 BACH2 BAZ1A BAZ1B BAZ2A BCAS3 BCL2L1 BLVRB BRCA1 BRD4 BRI3BP BSG CACUL1 CALM1 CALR CALU CANX CBX5 CCDC47 CCDC88A CCDC91
CCND3 CCT5 CD44 CDC27 CDK19 CDR2 CELF1 CENPP CEP104 CEP170 CFAP161 CHD4 CHML CLTC CNTNAP2 CORO2A COX4I1 COX8A COXFA4 CPED1 CRADD CRK CSDE1 CTSD CWC27
CYB561 DCAF1 DCAF17 DCHS2 DDI2 DDX10 DDX39B DDX50 DENND1B DENND4C DIAPH1 DIP2A DLG1 DNAJC1 DNAJC10 DNAJC9 DNPEP DOCK11 DST DSTYK DTL DYNC1H1 DYNC1LI2 EDF1 EGFL7
EIF2AK2 EIF2B3 EIF2S2 EIF3B EIF3G EIF3H EIF4B EIF4G1 EIF5B ELP2 ENO1 ENOSF1 ENSA EP400 EPRS1 ESYT1 ETF1 EVI5 FAM135A FAM168B FAM20B FBXL13 FBXO34 FBXW8 FDPS
FLNA FOSL1 FSCN1 FTH1 FTL GABPB2 GALNT1 GALNT5 GAPDH GATAD2B GATD1 GFOD1 GGPS1 GIPR GLUL GLYR1 GMCL1 GNPDA1 GPBP1 GPBP1L1 GPHRA GRAP2 GRB2 GSE1 GTF2E2
HBG1 HBG2 HBZ HEATR1 HERC1 HIBADH HIP1 HLCS HMBS HMGCL HMMR HNRNPC HNRNPH1 HNRNPK HNRNPUL1 HP1BP3 HPCAL1 HSP90AA1 HSP90B1 HSPA5 IARS1 ICA1 ICE2 IGF1 IKBIP
ILF3 ILRUN IPPK IQGAP2 IQSEC1 ITCH ITFG1 IWS1 JAK1 KCMF1 KCNAB2 KDM2A KDM3A KDM3B KDM5B KLHL22 KNOP1 KNTC1 KPNA4 KPNB1 KRT8 LARP4 LARS2 LCORL LDLR
LIMS1 LNX1 LONP1 LRCH3 LRIF1 LSM14A LTBP1 LUC7L LYPLA1 MACC1 MAP1B MAP3K5 MAP4K4 MARCHF3 MARCHF6 MARK3 MCAM MCFD2 MECP2 MEIS2 METTL8 MFN2 MGAT5 MIER1 MINDY3
MKLN1 MKNK2 MLEC MLLT10 MOB3B MORC3 MPHOSPH9 MRPS35 MSN MTERF1 MTHFR MTR MUSK MYO18B MYO1D MYO3B MYO9A N4BP1 N4BP2L2 NAMPT NAP1L1 NAP1L4 NAT10 NBEAL1 NCAM2
NDUFAB1 NEK7 NELFE NFE2L2 NFX1 NFXL1 NFYC NGLY1 NKTR NME7 NOC2L NPAT NR2C2 NR3C1 NRDC NRIP1 NSD1 NSD2 NSRP1 NUP155 NUP214 NVL OAZ1 OGFOD3 ORAI2
OSBPL6 OSBPL8 OSBPL9 P4HB PABPC1 PAFAH1B1 PAN3 PARK7 PARN PCDH9 PCM1 PCNX1 PDE3B PDIA4 PFN1 PHB1 PHYKPL PIAS2 PIGM PIP5K1A PKM PLCB1 PNISR POFUT1 POLE
PPIB PPP1R21 PPP6C PRKCB PRKD2 PRKRIP1 PRR14L PRRC2B PRRC2C PSMA3 PSPC1 PTGFRN PTP4A2 PTPRA PUS7 RAB10 RAB21 RAB33B RAB5A RAB6A RABGAP1 RACK1 RALGAPB RBBP4 RBPJ
RC3H1 RCC1 RCL1 RCSD1 RELN RERE REV3L RFX2 RHAG RHEB RHOT1 RNASE3 RNF115 RNF149 RNGTT ROCK2 RPL13A RPL15 RPL27A RPL28 RPL29 RPL30 RPL38 RPL5 RPLP0
RPLP2 RPS11 RPS15 RPS16 RPS18 RPS2 RPS4X RPS6KC1 RPS7 RSBN1L RSF1 RSL24D1 RSRP1 RUNX1 RUVBL2 S100PBP SCAF11 SEC14L1 SEC24D SEC31A SECISBP2 SEL1L SELENOF SF3B1 SFPQ
SFXN5 SGMS1 SKI SLC19A1 SLC1A5 SLC25A21 SLC25A37 SLC2A1 SLC2A3 SLC33A1 SLC35D4 SLC37A3 SLC38A1 SLC6A4 SLC7A5 SLCO2B1 SLTM SMARCA2 SMCHD1 SMURF1 SMURF2 SNAP29 SNRNP200 SNRPD2 SNX9
SOD2 SOX5 SOX6 SQSTM1 SREBF2 SRSF4 SS18 SSR1 SSR2 SSX2IP STARD3 STAU1 STIL STIP1 STK11 STMP1 STXBP5 TAB2 TAF12 TAF15 TARS1 TBX18 TERF2 TFAM TFRC
TGFBR3 TGOLN2 THRAP3 TIAM2 TIMM23 TLK1 TM2D1 TMEM41B TMEM50B TNKS TNPO1 TNPO2 TNRC6A TPR TRAPPC9 TRIP12 TTC17 TTC21B TUBA1B TUG1 TXN2 TXNRD2 TYK2 TYW1 UBA6
UBAC1 UBE2V2 UBE2Z UBE4B UBL4A UBN1 UBN2 UBR4 UBR5 UNKL USP14 USP48 USP6NL VAPA VARS1 VASP VCF1 VCL VIM VMP1 VPS13A VPS13B VPS13D VTI1A VWA8
WDR70 WDTC1 WRN WSB1 WTAP WWC2 XRCC4 XXYLT1 YARS2 YTHDC2 YWHAB ZBTB5 ZC3HC1 ZCCHC10 ZCCHC7 ZDHHC14 ZEB2 ZFAND3 ZFPM2 ZHX1 ZKSCAN1 ZMYND8 ZNF146 ZNF326 ZNF496

Gene list: K562 BRD4770 100NM 24H
